# CPC015 MCF7 6H-penfluridol-10.0

Organism: Homo sapiens
Source: Enrichr library LINCS L1000 Chem Pert
Set type: genes differentially expressed after treatment with a drug or compound
Resource: https://clue.io/

Up-regulated or higher (4):
- C5 (complement C5)
- GYS1 (glycogen synthase 1)
- NOTCH1 (notch receptor 1)
- XK (X-linked Kx blood group antigen, Kell and VPS13A binding protein)

Down-regulated or lower (2):
BRAP, NPR2
